# CRCGN014_HEPG2_3H:B12

Organism: Homo sapiens
Source: Harmonizome dataset Carcinogenome Chemical Perturbation Carcinogenicity Signatures
Set type: small molecule perturbation
Association: gene-small molecule perturbation associations by differential expression of gene following small molecule perturbation
Measurement: gene expression by L1000 assay

p-nitrosodiphenylamine 40.2 um perturbation at 3 h in HEPG2 (Carcinogenome)

Increased expression (58):
- HSPA1A (heat shock protein family A (Hsp70) member 1A)
- BAG3 (BAG cochaperone 3)
- MAP7 (microtubule associated protein 7)
- DNAJB1 (DnaJ heat shock protein family (Hsp40) member B1)
- EGR1 (early growth response 1)
- HSPA1B (heat shock protein family A (Hsp70) member 1B)
- HMOX1 (heme oxygenase 1)
- EAPP (E2F associated phosphoprotein)
- P4HTM (prolyl 4-hydroxylase, transmembrane)
- CGRRF1 (cell growth regulator with ring finger domain 1)
- ABHD4 (abhydrolase domain containing 4, N-acyl phospholipase B)
- GPATCH8 (G-patch domain containing 8)
- ADRB2 (adrenoceptor beta 2)
- NFKBIA (NFKB inhibitor alpha)
- HSPA6 (heat shock protein family A (Hsp70) member 6)
- CIAO3 (cytosolic iron-sulfur assembly component 3)
- FRS2 (fibroblast growth factor receptor substrate 2)
- MAMLD1 (mastermind like domain containing 1)
- UBQLN2 (ubiquilin 2)
- DDX10 (DEAD-box helicase 10)
- IKBKE (inhibitor of nuclear factor kappa B kinase subunit epsilon)
- LCN2 (lipocalin 2)
- JMJD6 (jumonji domain containing 6, arginine demethylase and lysine hydroxylase)
- INPP1 (inositol polyphosphate-1-phosphatase)
- STIMATE (STIM activating enhancer)
- PLSCR1 (phospholipid scramblase 1)
- SAA2 (serum amyloid A2)
- LPAR2 (lysophosphatidic acid receptor 2)
- FOSL1 (FOS like 1, AP-1 transcription factor subunit)
- MRPL18 (mitochondrial ribosomal protein L18)
- PTK2 (protein tyrosine kinase 2)
- TBCC (tubulin folding cofactor C)
- CCL2 (C-C motif chemokine ligand 2)
- DDIT4 (DNA damage inducible transcript 4)
- ABCC5 (ATP binding cassette subfamily C member 5)
- SSBP2 (single stranded DNA binding protein 2)
- DNAJB2 (DnaJ heat shock protein family (Hsp40) member B2)
- CDPF1 (cysteine rich DPF motif domain containing 1)
- BANF1 (barrier to autointegration nuclear assembly factor 1)
- HMGCR (3-hydroxy-3-methylglutaryl-CoA reductase)
- ATG101 (autophagy related 101)
- CHN1 (chimerin 1)
- TMSB10 (thymosin beta 10)
- GSTZ1 (glutathione S-transferase zeta 1)
- TOB2 (transducer of ERBB2, 2)
- ALKBH1 (alkB homolog 1, histone H2A dioxygenase)
- CTNND2 (catenin delta 2)
- MYNN (myoneurin)
- LY6G5C (lymphocyte antigen 6 family member G5C)
- IRX5 (iroquois homeobox 5)
- KDM5A (lysine demethylase 5A)
- LTB (lymphotoxin beta)
- DYNC1LI2 (dynein cytoplasmic 1 light intermediate chain 2)
- ATG14 (autophagy related 14)
- PAF1 (PAF1 component of Paf1/RNA polymerase II complex)
- DRC9 (dynein regulatory complex subunit 9)
- ZFP36 (ZFP36 zinc finger CCCH-type)
- SCYL3 (SCY1 like pseudokinase 3)

Decreased expression (38):
LDHD, COG7, SLC35F2, DERA, NRIP1, PCCB, CD58, TARBP1, HSD17B11, GNAS, GET1, PECR, HEATR1, ACAA1, YME1L1, ZNF586, STXBP2, TRIB3, SLC7A5, TRAP1, IARS2, DHRS7, GLOD4, MAPK13, BLCAP,
CCNB1, ARID5B, PCBD1, WASHC4, GRWD1, MECR, TCERG1, PGM1, PKIG, PYGL, CDC25B, NCK2, PSME2
